# Cell-essential genes in B16-MO4

Organism: Mus musculus
Source: BioGRID ORCS
Library: mTKO (mouseTKO) (CRISPRn, knockout, Cas9)
Format: Pool, negative selection
Genes scored: 19466
Analysis: BAGEL
Hit criterion: Score.1 (Bayes Factor) > 5.0
Study: Lawson KA (2020), PMID 32968282

Hits (1919):
Banf1, Dbr1, Tsr2, Nle1, Tubb5, Preb, Sod1, Eif6, Rpl11, Hars1, Snapc5, Alyref, Oip5, Utp4, Exosc7, Rps5, Nedd8, Eef1a1, Pafah1b1, Gpn3, Emg1, Pfn1, Ddx54, Sde2, Pold3,
U2af1, Nup85, Mvd, Rps3, Sox10, Scap, Impdh2, Mrto4, Supt16, Nip7, Cnot3, Rpl10, Isg20l2, Dad1, Rpl4, Txnl4a, Atp5f1a, Wdr73, Hdac3, Hspa5, Nudt21, Top3a, Pmpcb, Mepce, Gnas,
Med20, Sf3a2, Polr2h, Mars1, Slc3a2, Psmb5, Wdr33, Rps11, Polr2l, Rpsa, Dnm2, Kpnb1, Rabggtb, Rack1, Ftsj3, Dpagt1, Igbp1, Cenpm, Pole2, Dkc1, Xrn2, Snrnp40, Gnl3, Psmb2, Wdr82,
Nup160, Hjurp, Ppp1cb, Rnaseh2a, Sys1, Qars1, Scfd1, Rrm1, Cdk1, Aldoa, Tsen54, Sod2, Pdcd11, Rpl10a, Smc1a, Med18, Sart3, Rpl8, Topbp1, Hira, Dhx15, Rpl18a, Mrps24, Med11, Ddx49,
Smc3, Psmb1, Gnl2, Pop7, Ubtf, Dnlz, Thg1l, Usp39, Polr3h, Polr3c, Rfc3, Kat8, Hspa9, Prpf8, Hyou1, Rpl36al, Gins2, Hmgcs1, Polg2, Tango6, Etf1, Rbx1, Rpl7a, Rac1, Mcm6,
Cct3, Rbm48, Psmg4, Top2a, Mrpl41, Mad2l1, Vps25, Snrpg, Atp6v0c, Pcna, Ube2i, Birc5, Naca, Ruvbl2, Tbca, Ppat, Psmb4, Rpl13, Rps9, Pmvk, Eif3m, Chek1, Mettl1, Sf3b5, Ahctf1,
Eif3f, Rps20, Mtg2, Efl1, Fnta, Mcrs1, U2af2, Med14, Sf3b3, Dhps, Dtl, Snrpd1, Cct7, Nup107, Rrp36, Exosc4, Ddost, Psma3, Polr1g, Slc7a5, Pgk1, Ddx39b, Ppil4, Fau, Mrpl12,
Thap11, Rpap2, Nat10, Polr1c, Skic8, Ciao2b, Ubl5, Orc5, Ndor1, Gemin4, Anapc1, Ints11, Snrnp25, Ddx55, Nol10, Snrnp200, Imp3, Cebpz, Osgep, Slc7a1, Sf3b4, Sbds, Bccip, Gart, Rpl28,
Ran, Ppp1r8, Gatb, Mrpl57, Cfap298, Taf13, Psmb6, Snrpb, Cct4, Prpf38a, Ndc80, Vcp, Naa15, Smu1, Polr2i, Prpf38b, Psmd6, Mgat1, Kat5, Atp5f1b, Srp9, Pelp1, Eif2b1, Hsd17b10, Rpl12,
Pcid2, Cpsf6, Mrps30, Pgm3, Rrp15, Pgd, Arglu1, Wee1, Ncbp2, Pkm, Pabpn1, Nol9, Polr3b, Psmg2, Snrnp70, Sae1, Dync1h1, Ddx27, Cenpp, Sfi1, Mettl14, Shq1, Mybbp1a, Med13, Rcl1,
Duxf3, Dohh, Ctdp1, Arhgef19, Polr3a, Clp1, Lsm7, Phf5a, Eif1ad, Mcm5, Capzb, Rrp9, Tamm41, Rps26, Gtf3c5, Cct2, Rrp7a, Znhit2, Exosc2, Atp2a2, Gar1, Anapc11, Cds2, Traip, Cdc73,
Fbl, Rbbp4, Ggps1, Ogdh, Prelid3b, Ncapg, Pars2, Letm1, Brix1, Tsr1, Spc24, Bub3, Ppan, Psma6, Yeats4, Ncbp1, Abce1, Sp140l2, Chordc1, Nup93, Bud23, Actr10, Snapc3, Rangap1, Rps8,
Txnl4b, Nup43, Actl6a, Eef2, Mrpl49, Ciao3, Pnpt1, Tinf2, Uri1, Iscu, Polr2c, Hspd1, Nubp1, Nup54, Ccdc12, Ddx3x, Rngtt, Cenpw, Polr1f, Atf4, Mrps16, Gmppb, Lsm2, Ermp1, Snrpd3,
Rnaseh2c, Metap1, Atp6v1b2, Ddb1, Cox19, Pola2, Exosc3, Mrpl51, Rpp25l, Psmb7, Tsfm, Cdc45, Umps, Trmt112, Uba1, Dimt1, Ube2m, Lsm3, Mrps11, Nol11, Polr1b, Nup205, Polr2f, Mrpl4, Cenpn,
Ccnb1, Rpia, Rfk, Psmd12, Rps29, Dtymk, Toe1, Rcc1, Thoc3, Atad3a, Magoh, Rfc2, Vmp1, Lage3, Pabpc1, Taf1a, Utp11, Lrr1, H2az1, Suds3, Rpp38, Ganab, Rpusd4, Kansl3, Mrpl10,
Cenpa, Nsmce3, Snapc4, Eif3g, Polr3d, Vars1, Ppwd1, Pgam1, Rfc1, Mms22l, Hnrnpu, Tut1, Krr1, Cops6, Sdad1, Gpn2, Rpl23a, Ppp4c, Ankle2, Eif3d, Dhdds, Cdc16, Psmd14, Timm29, Chaf1b,
Gemin8, Mis12, Uxt, Kars1, Rbm39, Wdr3, Rad51, Wdr46, Ppp1r10, Mybl2, Sap30bp, Mogs, Abt1, Dclre1b, Bysl, Rnaseh2b, Rpl23, Mak16, Gtf2h3, Mcl1, Prc1, Romo1, Kansl2, Cpsf2, Slc25a3,
Psmd11, Dnajc9, Elp1, Cops4, Ciao1, Brat1, Kdsr, Zfp407, Atp6v0b, Wdr1, Smg5, Rad9a, Ngdn, Pak2, Psmc4, Utp3, Copz1, Polr1d, Dolk, Psmd3, Haus7, Ipo13, Ak6, Rps14, Tmem258,
Bms1, Phb2, Pes1, Psmd1, Cenpl, C1d, Tsg101, Mthfd1, Lsm5, Nifk, Mrpl11, Tma16, Gtf2a2, Med22, Gtf2b, Ddx10, Prmt1, Polr2g, Srcap, Fdx2, Tmem82, Ska3, Ccnk, Sf3a3, Heatr3,
Dut, Rps19, Hinfp, Prmt5, Bud31, Gins4, Rpf2, Ears2, Mrpl47, Srrm1, Txn1, Mre11a, Ssu72, Aasdhppt, Ddx19a, Copa, Crcp, Gpn1, Rpl24, Snip1, Rnf20, Cdk9, Pgs1, Zbtb35, Med30,
Mrpl24, Naa38, Nop16, Tcof1, Nedd1, Kansl1, Psmd7, Bub1b, Timm44, Psmd4, Cops3, Utp15, Mrpl38, Mettl3, Rpa1, Eif5a, Ufd1, Cad, Slc7a6, Wdr74, Gins3, Psma2, Dhodh, Alg1, Srp68,
Srsf1, Tnpo1, Csnk2b, Ercc3, Polr1a, Pnkp, Eif5, Mrpl20, Ttc27, Nudcd3, Taf1b, Eprs1, Mphosph10, Slc7a6os, Sf3b6, Ndufs8, Kif4, Noc3l, Tcp1, Lsm4, Actb, Xpo1, Nsl1, Elp5, Dis3,
Nol6, Mrpl18, Eef1e1, Exosc8, Znhit6, Yars1, Cdk7, Wdr12, Taf5, Tomm40, Eif4a1, Virma, Las1l, Ell, Dhfr, Polr2j, Mrpl52, Gtf2h2, Snrpa1, Cenph, Snrpe, Rps2, Exosc10, Rps4x, Eif2b2,
Gtf2f2, Trmt6, Aamp, Dars2, Snapc1, Ints5, Ndufs5, Prpf4, Nop58, Cinp, Eif2b3, Prpf19, Phb1, Ints4, Adsl, Mphosph6, Pomp, Bcs1l, Tardbp, Myh9, Timm50, Luc7l3, Spout1, Uba2, Ndufa2,
Idi1, Msto1, Rpe, Fdxr, Cpsf3, Brf1, Adat3, Utp23, Rbmx2, Puf60, Mrpl32, Naa20, Arcn1, Bard1, Supt5, Vars2, Rnmt, Med12, Pyroxd1, Exosc5, Srp72, Haus5, Cpsf1, Ipo4, Numa1,
Tubg1, Rabggta, Alg2, Dcaf1, Mars2, Cul2, Ctps1, Mms19, Ppa1, Psmc2, Pitrm1, Psmg3, Rpp40, Ddx59, Dynlrb1, Hypk, Med17, Eif2b5, Rpl13a, Armc5, Mettl16, Srsf7, Cox4i1, Ppcs, Gcn1,
Pmf1, Tomm70a, Zbtb8os, Dmap1, Wac, Get1, Cenatac, Gtpbp4, Nolc1, Cenpo, Mrps7, Heatr1, Rbm19, Trmt61a, Ercc2, Thoc1, Med24, Aqr, Srp14, Dux, Chmp6, Terf1, Rps12, Tfap2a, Tonsl,
Utp20, Rbm22, Samm50, Dnajc2, Uba3, Dhx16, Pwp2, G6pdx, Atp1a1, Nus1, Polr1h, Coasy, Ash2l, Tti2, Eftud2, Bop1, Mitf, Timm13, Nucleolin, Nom1, Rbbp6, Pop5, Ddx51, Fars2, Thoc2,
Uhrf1, Huwe1, Psmc1, Zpr1, Psma5, Naa25, Copb2, Dnm1l, Imp4, Ssrp1, Spring1, Farsb, Rpl37, Gak, Mrps25, Cdc37, Wdr18, Rpp21, Mtor, Sec63, Seh1l, Ints7, Eif2s3x, Eif2s1, Trappc5,
Cfap20, Wdr5, Upf2, Grwd1, Polr2e, Supv3l1, Espl1, Emc6, Trappc8, Atp6v1e1, Pfas, Anapc5, Paics, Ccdc86, Trit1, Ddx56, Urod, Chmp4b, Cct5, Mis18a, Dctn2, Ctr9, Ercc6l, Trnt1, Ap2s1,
Crnkl1, Eaf1, Cdc5l, Uqcrfs1, Haus1, Ints9, Ruvbl1, Psma7, Isy1, Sap130, Ttf1, Oxa1l, Vps72, Pold1, Dars1, Rad17, Mlst8, Lin54, Gpkow, Ddx18, Zfp207, Hemk2, Zfp830, Ndufab1, Vps52,
Smc2, Mrm2, Rpl37a, Rsl1d1, Snw1, Nploc4, Rnf40, Ppp1r12a, Nae1, Taf1c, Ddx47, Mtpap, Rbbp5, Mastl, Vps4b, Sec61a1, Naf1, Rfc5, Nop14, Prim1, Fignl1, Nup153, Nfs1, Ss18l2, Med8,
Taf1d, Rrp12, Rpl17, Cse1l, Hsp90b1, Arf4, Kri1, Ppil1, Atp6v1g1, Mdm2, Wdr43, Hspa14, Uso1, Rps7, Atp6v1c1, Rab7, Aurkaip1, Snrpd2, Ndufb9, Hscb, Ttk, Psmg1, Brf2, Pfdn2, Rbm17,
Rad1, Rpain, Dscc1, Setd1a, Cenpi, Arfrp1, Srsf10, Anapc2, Zwilch, Racgap1, Elp2, Gfpt1, Gemin6, Wars2, Trappc1, Dsn1, Rpl7l1, Pold2, Pcbp1, Rrs1, Ttll2, Mrps34, Rps19bp1, Yrdc, Rpl7,
Atp5f1d, Sf3a1, Ppcdc, Ess2, Eif4a3, Prelid1, Psma4, Armc7, Ltv1, Nop2, Cdin1, Adat2, Cul3, Psma1, Gpx4, Tsen2, Dctn4, Rpl35a, Rpl19, Necap2, Isca2, Alg14, Noc4l, Polr2d, Cog2,
Brd8, Smn1, Ndufs1, Hcfc1, Hus1, Nsmce1, Telo2, Rps13, Plk1, Ddx5, Hspb7, Med26, Spen, Eno1, Dcaf13, Yars2, Psmc5, Naa30, Rnasek, Timm10, Pggt1b, Exoc8, Tpi1, Wdr55, Chp1,
Dhx9, Srbd1, Clns1a, Nars2, Igsf21, Ldlrad1, Klf16, Cdipt, Tkt, Txndc17, Dctn5, Rpl27a, Ndufb11, Rps16, Mrpl45, Mtrex, Wdr4, Orc6, Mau2, Rps21, Trappc3, Sacm1l, Qrich1, Hnrnpk, Mrps10,
Ccnh, Kin, Strip1, Pfdn5, Brd2, Sfswap, Srarp, Fcf1, Wdr77, Nop9, Ipo11, Rpl38, Copb1, Rbm33, Mvk, Sec62, Stx5a, Mcm3, Scd2, Aars1, Pelo, Wdr36, Cars2, Clcnka, Ticrr,
Tiprl, Ola1, Dnaaf5, Mrps2, Tbl3, Knl1, Rsl24d1, Fbxo5, Paf1, Acd, Med6, Tars2, Qrsl1, Utp6, Urb1, Ankmy2, Ddx24, Nudc, Ppil2, Fermt2, Glrx5, Hnrnpl, Prpf31, Trub2, Gtf2f1,
Rint1, Zrsr2, Arl2, Bap1, Ecd, Gapdh, Mrpl15, Ugp2, Vps16, Grpel1, Mark3, Urb2, Ppp1r11, Gtf2h1, Elp4, Tubgcp4, Pole, Aurka, Mrps5, Wtap, Prkra, Pmm2, Hmgcr, Fam131c, Ykt6,
Riok1, Slc30a9, Cenpt, Lmnb1, Ppp6c, Terf2, Exoc3, Trmt10c, Fxn, Ctcf, Mrps6, Rars1, Lsm8, Naa35, Cox6c, Cwc27, Snf8, Gpatch1, Anapc4, Nfyc, Cox20, Afg2a, Wdr7, Ddx21, Coa6,
Tex10, Eif3b, Trir, Eefsec, Upf1, Eed, Kmt5a, Napa, Hars2, Med16, Kif23, Tfam, Aco2, Haus8, Crtc2, Recql4, Aar2, Rpn1, Pwp1, Ubr5, Kif11, Zc3h18, Fam50a, Zfp622, Cog1,
Ddx46, Ccna2, Lonp1, Dnajc8, Mrpl35, Nmd3, Ythdc1, Smndc1, Ell3, Ncapg2, Tfb1m, Fblim1, Eif3c, Incenp, Pla2g3, Tfrc, Tbp, Syf2, Gtf3a, Taf6, Ncapd3, Coa7, Prpf6, Nars1, Kmt2b,
Ppp1r7, Psmd8, Pak1ip1, Lyrm4, Rtf2, Erh, Keap1, Top1, Ice1, Fen1, Snapc2, Trpm7, Dnaja3, Prkrip1, Abcb7, Mzt1, Med21, Taf12, Tdg, Cript, Elac2, Acly, Dnttip2, Dnaaf10, Snrpa,
Mrps12, Tbcd, E4f1, Mrpl17, Ddx41, Rae1, Rcc1l, Ndufa13, Gtf2h4, Slc25a37, Erlin2, Sars1, Smc4, Ppp4r2, Ttc33, Gnb1l, Xab2, Purb, Ap2m1, Eif2b4, D8Ertd738e, Ndufs2, Ints2, Atp6v1a, Polrmt,
Pnn, Dhx33, Wdr75, Thoc7, Eif3i, Mims1, Arid4a, Gdi2, Mrpl22, Srsf6, Nup214, Eif2s2, Tyms, Dlst, Ndufaf1, Aars2, Rpl6, Gmps, Zfp236, Tars1, Guk1, Mrpl37, Mtrr, Dync1i2, Atp6v1f,
Mrpl3, Get3, Mark2, Dnaja1, Ttc1, Srsf3, Zzz3, Atp5pf, Spc25, Nol3, Trappc11, Parn, Ccdc137, Ankrd17, Elp3, Rpl30, Atp6v0d1, Rpl3, Ndufa1, Zfc3h1, Zmat2, Map3k7, Cct8, Dusp12, Cplane2,
Nup58, Kif18b, Ehmt1, Rbm25, Prune1, Nhp2, Fastkd5, Szrd1, Gnl3l, Slu7, Strap, Prorp, Elob, Metap2, Smarcd1, Shoc2, Ddx17, Bora, Hspa8, Taf3, Rad21, Vhl, Elp6, Ppm1g, Kdelr2,
Arpc4, Usp7, Mrps18a, Pop4, Stil, Cyc1, Palb2, Gfer, Usp5, Smc6, Utp18, Rad51c, Smpd4, Plrg1, Rtcb, Paxip1, Mrpl44, 2810459M11Rik, Actr8, Mnat1, Gng5, Dhx8, Arhgef7, Xrcc3, Yae1d1,
Cenpe, Gins1, Ppp2r3c, Tprkb, Mrpl46, Znhit1, Lars1, Ddx20, Mrpl36, Supt4a, Bcas2, Nsmce2, Naa50, Yeats2, Dbf4, Mrpl50, Osbp, Mcm7, Wdr25, Rps10, Sympk, Thap1, Dph5, Or13c7d, Ep300,
Flt4, Cox11, Atpaf2, Tufm, Rpl14, Trmu, Ska1, Polr3k, Smarcc1, Yju2, Srsf2, Ccs, Nup133, Cs, Ndufv2, Mrpl23, Caml, Ubr4, Ncaph2, Stx18, Nkap, Nr2f2, Dnajc17, Pik3r4, Ptar1,
Ctu2, Zmat5, Pot1a, Ybey, Slc25a34, Thap12, Ippk, Cdc26, Zcchc13, Zc3h10, Rrm2, Cdca8, Taf10, Haus2, Vma22, Mcm2, Noc2l, Twnk, Med23, Actr6, Mrps14, Rpl32, Psmb3, Ddi2, Dnal4,
Hccs, Ebna1bp2, Ska2, Uqcc2, Ints1, Ppp2ca, Rimkla, Orc4, Clcc1, Dolpp1, Med9, Gm8180, Gemin2, Mrps22, Rpl31, Esf1, Ogt, Cdc42, Cmas, Zng1, Fndc10, Rab14, Ints14, Gars1, Hapstr1,
Anapc10, Mrps18b, Uba5, Nvl, Atp5mf, L3mbtl3, Nuf2, Snupn, Pced1a, Gnl1, Fntb, Supt6, Ahcy, Yap1, Ddx1, Suz12, Ddx28, Slc35b1, Haus6, Prpf40a, Rb1cc1, Mrpl48, Pdcl, LTO1, Rps17,
Adcy7, Vps51, Rbm15, Pcyt2, Stub1, Skp2, Psmc6, Rcc2, Emc4, Gps2, Tubgcp2, Slc35a1, Mrps23, Ranbp2, Mrps15, Iba57, Rplp0, Rps25, Mettl2, Mrpl43, Cln6, Atic, Sdhc, Flad1, Hacd1,
Eif4g2, Phldb3, Fsaf1, Actr3, Rab2a, Ndrg3, Mrpl21, Gtf2e2, Rpa2, Smc5, Slc39a1, Eci1, Tmem208, Idh3a, Nr4a3, Donson, Mrps35, Lsg1, Ect2, Fbxl12, Ilf3, Hoxa4, Snap23, Nrf1, Uqcrc2,
Smg6, Ndufb11b, Spcs3, Adgrb2, Timm22, Cic, Plekhm2, Rpl5, Aatf, Cdk5rap3, Nutf2, Pno1, Lzic, Dna2, Slc39a7, Tbcb, Caap1, Rpa3, Rad23b, Dnttip1, G3bp1, Orc1, Dhx37, Cdc27, Uqcrb,
Nsmce4a, Mrpl42, Hnrnpab, Tbc1d20, Mdn1, Cdc20, Srfbp1, Pdcd7, Polg, Vps13d, Mrpl34, Hmg20b, Psmd2, Mmachc, Mbtps1, Nelfb, Ankrd49, Lsm12, Pam16, Mis18bp1, Banp, Nsf, Bend4, Bloc1s4, Atp6v1h,
Cyb5r4, Or2ah1, Parg, Timm23, Ints13, Scn2a, Crls1, Med1, Mrps27, Cd2bp2, Atosb, Siva1, Ighmbp2, Dpm2, Krtap4-23, Sel1l, Plekhj1, Mtr, Tpt1, Atxn10, Tsen15, Zwint, Rtraf, Emc1, Tti1,
Exosc1, Ints10, Man1a2, Slc52a2, Lrp10, Polr1e, Eif3l, Mc1r, Inpp5a, Mcm4, Urm1, Rpl35, Smarcb1, Rft1, Zfp114, Akirin2, Spata46, Atp5me, Ubac1, Bod1l, Zcchc9, Cog3, Mterf3, Sdhb, Htr1d,
Pdss2, Bub1, Ndufb6, Polr3e, Inpp5k, Sap18, Nsa2, Nipbl, Vps33a, Snu13, Rbm15b, Ugt1a1, Farsa, Nprl2, Taf6l, Zeb2, Ube2w, Cfdp1, Psme3, Cdc6, Ndufa3, Rab35, Nans, Ddx6, Srek1,
Rps15a, Mrpl13, Etnk2, Coq2, Cdc7, Cops5, Chchd2, Faf2, Pisd, P2rx4, Rbm14, Taf8, Nbr1, Dhx30, Suco, Ilf2, Cyp11b2, Srpra, Ctnnbl1, Myc, Trappc4, Prkd3, Ufl1, Get4, Zbtb17,
Sp140l1, Pfdn6, Mrpl30, Madcam1, Ik, Gpr31b, Bnip1, Npm1, Alg13, Tnpo3, Cstf3, Smim29, Sec13, Mcmbp, U2surp, Atp1b3, Usp36, Pi4kb, Txnrd1, Cmpk1, Rad50, Tbce, Rps28, Wdr48, Cpsf4,
H1f6, Csnk1a1, Gps1, Vezt, Ndufa5, Cog7, Atrip, Cdt1, H2bc18, Dlgap5, Fbln2, Rrp1, Ankrd11, Gabra4, Cars1, Cdc123, Glmp, Afg3l2, Med31, Eif3e, Ptcd1, Snrnp48, Clptm1, Skp1, Psmc3,
Magt1, Lias, Esco2, Mipep, Mocs3, Cdc40, Gmpr, Tbcc, Cep192, Psmd13, Zbtb7a, Nmrk2, Vrtn, Wrap53, Btf3, Ndufb4, Ttc4, Ncapd2, Ogfod1, Nsun4, Rps18, Gfm1, Nop53, Uqcrq, Jmjd6,
Mrpl9, Cenpu, Rrp1b, Ranbp3, Iars2, Fmnl3, Rsph1, Qpctl, Sfpq, Odr4, Ppig, Nfrkb, Scaf4, Coq6, Hsp90ab1, Rpl18, Pdhb, Ipo7, Otud5, Akt1, Ndufaf6, Phax, Rplp1, Gpr6, Adar,
Gfus, Cenpk, Npat, Sf1, Gmnn, Prim2, Paip1, Ptcd3, Zw10, Egln1, Tfdp1, Mterf4, Aurkb, Dld, Sugp2, Timeless, Ireb2, Cnot11, Scrib, Vps29, Haus4, Ppp4r3a, Slc7a13, Isca1, S100b,
Exosc9, Slc27a4, Mecr, Cttn, Eef1g, Mrpl27, Coa8, Polr2b, Nubp2, 43530, Oxsm, Ss18, Lsm10, Rpl34, Stx4a, Nxt1, Oaz1, Kcmf1, Ep400, Ndufaf3, 4933405L10Rik, Adcy4, Sf3b2, Pa2g4, Atp5pb,
Ddx52, Nbas, H1f4, Ddx23, Mrps28, Wars1, Rev3l, Zdhhc4, Gatc, Alg9, Slc25a22, Dicer1, Slc25a26, Eif4a3l1, Ier3ip1, Raly, Trmt5, Them6, Slx4, Taf2, Tmem203, Lipt2, Gzmm, Eya2, Rps3a1,
Nob1, Eif2ak3, Gle1, Nudt17, Dffa, Zfp106, Eif1, Ndufb10, Ube2s, Nup188, Timm8b, Arl6ip5, Tarm1, Brap, Zfp593, Lig3, Samd1, Sumo2, Sptlc2, Padi2, Cherp, Prkaca, Dyrk1a, Ube2n, Rrn3,
Fgf21, St3gal5, Vkorc1l1, Mrgbp, Erfe, Spopfm3, Ngly1, Aldob, Eral1, Wsb2, Pitpnm1, Grhpr, Zfp638, Thoc5, Rps15, Yy1, Plk3, Fbxw11, Mrpl39, Lyn, Lpar5, Atp4b, Rbpj, Vapa, Efr3a,
Pinx1, Zc3h3, Mpdu1, Itgb5, Mtrf1l, Itpa, Vcf1, 1700066M21Rik, Asxl2, Dnajb13, Nelfe, Clcnkb, Drap1, Ndufa6, Sytl3, Rbbp8, Swap70, Adamtsl4, Chd4, Ubr2, Sult5a1, Pdpk1, Atrx, Ube2d3, Casp8ap2,
Ppm1d, Spdl1, Cdk12, Mob4, Snrpb2, Ckap5, Ythdf2, Med28, Sugt1, Tnip2, Rptor, Pla2g1b, Cdx2, Pomgnt1, Alg11, Rnf225, Anapc13, Tfb2m, Cop1, Cep76, Brd9, Ddrgk1, Fam110a, Coa4, Atp5f1e,
Prpf4b, Cnot9, Mrpl40, Aff4, Mtx1, Efemp2, Trappc10, Kdm8, Ccnd3, Apoe, Ksr1, Rnft1, Lars2, Uspl1, Mmadhc, Ndufv1, Cep55, Ugt1a10, Fpgs, Adss2, Fbxl16, Rps27a, Wdr20, Tmem169, Nop56,
Otub1, Efcab12, Tpr, Gtf3c3, Nfia, Pkd1, Zranb1, Eloc, Lmna, Lin52, Cdk18, Creb1, Mad2l1bp, Rab34, Ap3b1, Sin3a, Dhx36, Atp5f1c, Cnot2, Slc50a1, Map3k5, Ino80, Wdr38, Cap1, Chlsn,
Gspt1, Polr2m, Dph2, Sprtn, Ing4, Actr2, Nfyb, Ero1b, Rnf8, Hgs, Ctu1, Prrc2a, Cmtr1, Ca9, Ndufa10, Zxdb, Bmpr2, Nxf1, Mrpl54, 4933408J17Rik, Hoxa9, H3f3a, Adra2a, Ptges3, Tedc1,
Oga, Gabpb1, Srp19, Gm9970, Galt, Setdb1, Phf23, Eppin, Nfkbil1, Gon4l, Vmn1r47, Pcyt1a, Npdc1, Vmac, Sun2, Orai3, Scel, Xrcc6, Coro1a

Cells: B16-MO4 (Melanoma Cell Line)
Setup: Timecourse, 13 Days
Phenotype: cell proliferation
